5155877
Homo sapiens, DSigDB

Evidence: expression signature from Connectivity Map microarrays

Down in MCF7 cells (10):
- RCC1 (regulator of chromosome condensation 1)
- HES1 (hes family bHLH transcription factor 1)
- NR2F2 (nuclear receptor subfamily 2 group F member 2)
- BTG2 (BTG anti-proliferation factor 2)
- EPHA4 (EPH receptor A4)
- RGS16 (regulator of G protein signaling 16)
- P2RY2 (purinergic receptor P2Y2)
- DKK1 (dickkopf Wnt signaling pathway inhibitor 1)
- MAFB (MAF bZIP transcription factor B)
- PRR15L (proline rich 15 like)

Up in MCF7 cells (51):
- ABHD4 (abhydrolase domain containing 4, N-acyl phospholipase B)
- AKR1C1 (aldo-keto reductase family 1 member C1)
- AKR1C2 (aldo-keto reductase family 1 member C2)
- AKR1C3 (aldo-keto reductase family 1 member C3)
- ASNS (asparagine synthetase (glutamine-hydrolyzing))
- ATF4 (activating transcription factor 4)
- CBR3 (carbonyl reductase 3)
- CREM (cAMP responsive element modulator)
- DDIT3 (DNA damage inducible transcript 3)
- DIP2C (DIP2 acetate--CoA ligase C (putative))
- DNAJB4 (DnaJ heat shock protein family (Hsp40) member B4)
- DNAJB9 (DnaJ heat shock protein family (Hsp40) member B9)
- DUSP5 (dual specificity phosphatase 5)
- FOSL1 (FOS like 1, AP-1 transcription factor subunit)
- FTL (ferritin light chain)
- GADD45A (growth arrest and DNA damage inducible alpha)
- GCLC (glutamate-cysteine ligase catalytic subunit)
- GCLM (glutamate-cysteine ligase modifier subunit)
- GDF15 (growth differentiation factor 15)
- GRB10 (growth factor receptor bound protein 10)
- HMOX1 (heme oxygenase 1)
- HSPA13 (heat shock protein family A (Hsp70) member 13)
- HSPA1A (heat shock protein family A (Hsp70) member 1A)
- HSPA1B (heat shock protein family A (Hsp70) member 1B)
- IL6R (interleukin 6 receptor)
- LRP8 (LDL receptor related protein 8)
- MAFG (MAF bZIP transcription factor G)
- MAP3K14 (mitogen-activated protein kinase kinase kinase 14)
- ME1 (malic enzyme 1)
- MIR22 (microRNA 22)
- MIR22HG (MIR22 host gene)
- MPP3 (MAGUK p55 scaffold protein 3)
- OSGIN1 (oxidative stress induced growth inhibitor 1)
- PMAIP1 (phorbol-12-myristate-13-acetate-induced protein 1)
- SLC1A4 (solute carrier family 1 member 4)
- SLC7A11 (solute carrier family 7 member 11)
- STYK1 (STY kinase 1)
- TES (testin LIM domain protein)
- TRIB3 (tribbles pseudokinase 3)
- TRIM16 (tripartite motif containing 16)
- TXNRD1 (thioredoxin reductase 1)
- UGT1A1 (UDP glucuronosyltransferase family 1 member A1)
- UGT1A10 (UDP glucuronosyltransferase family 1 member A10)
- UGT1A3 (UDP glucuronosyltransferase family 1 member A3)
- UGT1A4 (UDP glucuronosyltransferase family 1 member A4)
- UGT1A5 (UDP glucuronosyltransferase family 1 member A5)
- UGT1A6 (UDP glucuronosyltransferase family 1 member A6)
- UGT1A7 (UDP glucuronosyltransferase family 1 member A7)
- UGT1A8 (UDP glucuronosyltransferase family 1 member A8)
- UGT1A9 (UDP glucuronosyltransferase family 1 member A9)
- VEGFA (vascular endothelial growth factor A)

Down in PC3 cells (10):
GUSBP3, HIRA, LOC100653061, COL5A2, H1-0, LMNB1, GUSBP9, RCC1, PLPP3, ABI3BP

Up in PC3 cells (28):
ADAMTS1, AKR1B10, AKR1C1, AKR1C2, AKR1C3, AMIGO2, ANGPTL4, APP, DDIT3, DNAJB4, DNAJB9, FABP4, GCLM, GDF15, GLS, HERPUD1, HMOX1, HSPA1A, HSPA1B, LPIN1, PHLDA3, PLIN2, RSL1D1, SLC30A1, SLC7A11,
SQSTM1, TRIM16, UGDH
